Fbp2 Sarcoma Restraining Biogenesis GSE137755 1
Homo sapiens, Enrichr library RNAseq Automatic GEO Signatures Human

Study: GSE137755
Set type: genes differentially expressed between conditions of a GEO RNA-seq study

Up-regulated or higher (250):
FIG4, CCL7, SNX13, TMEM87B, OPTN, SPARC, GNS, TSPAN31, PJA2, AKAP11, LOXL4, AFF4, FYTTD1, SOD2, ITGA5, BDP1, PIK3CB, DDR2, NIPBL, PKM, SNAPC3, PAPPA2, BRAF, BRWD3, KDM7A,
SLC16A12, P3H2, CCDC186, P4HA2, RC3H2, IFITM3, SMAD3, FBP2, TNC, VPS41, ATXN7L3B, MPDZ, NF1, KDM5B, B2M, OXR1, TLR3, KMT2A, ROBO1, HELZ, FRYL, BLTP1, ADAM9, PRRC2C, EPS15,
ALDH1L2, SEMA3A, MYCBP2, IL1R1, CXCL8, DSE, BIRC6, KIAA1549, UTRN, RYR2, APOL1, RAPGEF2, CLCN5, PLEKHA5, SNX14, LMBRD1, NBR1, PDLIM5, ENTPD4, TAOK1, BTAF1, RHOBTB3, SEC24A, RAB30, CACNA2D1,
PRKCI, ATM, LYST, C12orf57, PARP14, EIF4EBP2, ACSL5, C3, ERLEC1, USP34, NOTCH2, PAM, PIK3CA, SYNE1, VPS13B, SETX, BCHE, SPTBN1, ERAP2, SCRN1, ZKSCAN1, ITPR2, ASAP1, TPBG, ANTXR1,
P4HA1, LRBA, OSTC, MED13, RNASEL, EGFR, GBP3, SAMD9L, C21orf91, FAM120B, COL5A3, CDC14B, ATP7A, DOCK1, RBL2, SLC46A3, BMPR2, PPP1R9A, AKAP9, ZFHX4, SEMA3C, COL3A1, SAMD9, SLC37A3, FRS2,
KDM5A, PIEZO2, DENND4C, TVP23B, TNIK, PPIF, MR1, CUX1, SATB1, ATP11B, PIK3C2A, NOTCH3, CFH, BBX, ARMCX7P, NOMO3, USP9X, ATG2B, GABARAPL1, SERINC3, RABL3, SCP2, TMEM120B, CDC26, VPS13C,
DARS1, MYL12A, FNDC3B, UBXN7, DIP2B, REL, ALG14, HECTD1, ATP2C1, CBL, LAMC1, TCAF1, SLC17A5, CHD6, LIMA1, PLD1, SLFN5, CCN1, FER, GBP2, SLFN11, ADAM21, LRP6, ITM2B, ATP13A3,
MYO1B, BET1L, GOLGA4, TRIM55, GBP1, PRUNE2, NFAT5, CCDC80, FILIP1L, TES, GINM1, SEC24D, CLTC, CHD9, SAMD8, FUCA1, ENTPD7, AKAP13, DOCK10, ECM1, SLC12A6, UBR1, CCNG1, GTF2IP4, IGF2R,
FSTL1, STK4, PCNX1, HEYL, HIF1A, ZDBF2, YME1L1, TFPI, UBE2H, CCL2, CERS5, TMTC1, BPTF, AGPAT4, OSMR, FAT1, MAN2A1, ASXL2, NCOA3, FNDC3A, RAB3B, HIVEP2, COL5A2, TMEM59, KMT2C,
FBN1, DNAJC13, EPB41L2, PARP4, CYB561A3, WDR26, PRKACB, ENC1, CLIP1, PLOD2, PSME4, ZFYVE16, NEDD4L, ITGA1, HEG1, EDEM3, NUTF2, SMARCA1, ARHGEF12, UNC50, IL17RA, TAX1BP1, MYO6, ME1, FMN1

Down-regulated or lower (250):
DDX56, PHC2, SHISAL1, MRPL38, HECW2, CPA4, ATP2B1, TMEM106C, KIF22, DPYSL3, WDR62, DTYMK, PAGR1, HPCAL1, SRPX, IFI44L, CES2, CDC25B, NEURL1B, RBPJ, TUBB, KLHL21, VCAN, REPIN1, TMEM158,
HIRIP3, DHCR24, ASF1B, NADK, ARHGAP22, TTLL12, AMIGO2, SLC20A1, FUS, ILF3, SMPD4, MEST, GIGYF1, BCS1L, ZFP36L1, TACC3, GAS1, SIGLEC15, CDCA3, COL6A3, INSYN2A, FANCA, RPS2, BIRC5, PTBP1,
RRM2, RHOT2, LMNB2, EZH2, HMGA2, PLEKHG4, KIF1C, NPTX1, STAG3, PTGIS, HSD3B7, NEFL, FANCG, JUN, TM4SF1, PODXL2, CAVIN2, NOP2, ANXA11, MEPCE, SLC26A4, UCP2, AURKB, MAP3K14, LY6K,
TUBG1, SLC25A11, ANKRD9, PSG1, RND3, KHSRP, DDX11, ANGPTL2, TNFAIP2, LIF, KLF6, NADSYN1, PLK1, PLAU, THBS1, SCARA3, TRAP1, TK1, CSF1, HGH1, TGFBI, RCC1, DNMT1, CYC1, DUSP4,
RGMB, SDC1, TRIM52, RDH5, E2F1, TRAF1, SRRT, RP11-644F5.10, CCNF, CDCA8, PHF19, SACK1D, APOBEC3B, PFAS, TFPI2, MYO19, PTMA, APLN, MYBL2, LIG1, MCM2, KIFC1, ANPEP, CRISPLD2, IGFBP3,
DPYSL2, MT-CO2, FBL, CTSA, RANBP1, RECQL4, MCM7, FOSL2, VEGFA, IFRD2, ENO1, TUFM, UBE2C, GPI, VIM, SLC25A39, CCDC86, SLC9A3, PDHX, SLC29A1, BCAR3, EIF3K, HNRNPA1, MAT2A, KIF18B,
FOXM1, ARL4C, GPR68, PREB, HAS2, PML, NHP2, BIRC3, LBH, CYP26B1, COTL1, EME1, KIF20A, PHB2, MME, SLC43A3, GINS4, SAPCD2, GAP43, PKMYT1, TONSL, MT2A, TIMP3, PDAP1, FHL2,
COMMD4, DDX39A, NCAPD2, IMPDH2, DYNC2I2, S100A6, HMGA1, ADAMTS1, TRIP13, PFN1, CD68, THAP11, HNRNPH1, ZWINT, PSG5, CAPN2, CPNE7, SCD, SFRP1, HMGB2, PRXL2B, TUBGCP6, FTSJ3, POLD2, SEMA7A,
INCENP, ALDH1A3, IFFO1, BTNL8, ATAD3B, C11orf68, NOP56, ASS1, NUDC, RNASEH2A, SIGMAR1, UAP1L1, SIX1, RANGAP1, CAV1, ERRFI1, TUBA1B, CIZ1, HAUS5, TXNIP, CH507-42P11.8, CDC20, TROAP, PLIN2, HJURP,
CCNB1, MPP4, ZMIZ2, PSG7, ITGA2, SERPINE1, ITGA10, LOXL1, TOMM40, DAP, ALDH1B1, MYC, CDK4, PSMB6, ESPL1, TUBB4B, IRAK1, RBMX, COL6A1, ERP29, NFKBIA, IRF2BP2, HMOX1, OLFML2A, PSRC1
